Organism: Homo sapiens
Source: Harmonizome dataset CMAP Signatures of Differentially Expressed Genes for Small Molecules
Set type: small molecule perturbation
Association: gene-small molecule associations by differential expression of gene following small molecule perturbation
Measurement: gene expression by microarray

Increased expression (98):
ADAM22, AFDN-DT, AIF1, AMACR, ANKMY1, APLP1, APOE, ASAP1-IT1, ATF6B, ATPAF2, AUTS2, BMP6, C3, CACNA1I, CACNA2D2, CAPN9, CD40, CDC25C, CDKN2D, CHAC1, CIB2, CRLF2, CTRL, CUL7, DGCR8,
DGKE, DIS3, DNAJB12, DNAJC24, DUSP9, ECE1, FGD1, FGFR1, FKBP15, FOXG1, GLIPR1, GNA15, GPATCH4, GPR137, H6PD, HLA-C, HMGN5, HOXA4, HPS1, HTR6, ICAM1, KAZN, LARP7, LCMT2, LYVE1,
MALT1, MAP3K2, MDM2, METTL16, MLANA, MSMB, MUC1, NFATC1, NUP188, NUP88, OAS3, PAWR, PCDHB6, PGAP3, PHF14, PIGC, PLAGL1, PLAUR, PMS2P2, PPIL2, PPP2R2B, PXDC1, RTEL1, SCAPER, SCUBE3,
SKAP1, SLC7A1, SNX13, SOS2, SPARC, ST3GAL6, STK17B, SUMO1, SYCP2, SYT5, TCP11L1, TIGD6, TM4SF4, UROD, USP7, WDR1, WDR55, XRCC4, ZNF287, ZNF329, ZNF419, ZNF500, ZZEF1

Decreased expression (99):
ABHD4 ADAP2 ADGRG2 AKR1B10 ALOX12P2 ANKRD2 APOBEC2 ARRB1 B3GNT3 B9D2 BAHCC1 BMP4 C10orf95 C5 CALCOCO1 CCDC186 CCDC85C CCNO CENPO CEP170B CGA CHPF CHST8 CLCF1 CORT
COX6A2 CPTP CRELD1 CXCR2 CYP26A1 DCUN1D2 DFFB DVL1 EHMT1 EN2 FBRS FHIP2B FLNC FRMD1 FURIN GALK1 GNG4 GRTP1 HOXC8 INO80D ITGA3 KIAA0319L KLF2 KLF3 KLF7
KRT24 LINS1 LRFN3 MAGEA6 MCOLN1 MED15 MRM1 MUL1 MVD NAV2 NKAIN1 PC PHLDA3 PIGQ PLCB3 PLXNA3 POM121 PRODH PSKH1 RANGRF RASAL1 RPGRIP1L RPL10L SGCG SLC38A12
SLC44A1 SLC8B1 SMPDL3B STRN4 SUGP1 TBX19 TCP10L3 TGFB3 THRAP3 TMEM120B TOM1 TRAIP TRAPPC14 TSGA10 TUBA3D TYK2 UNC119 UPP1 USP5 XK XYLT2 ZNF282 ZNF350 ZNF639

Gene list: iopanoic acid-3527
